Organism: Homo sapiens
Source: Harmonizome dataset Tahoe Therapeutics Tahoe 100M Perturbation Atlas
Set type: drug perturbation
Association: gene-drug perturbation associations by differential expression of gene following drug perturbation
Measurement: gene expression by RNA-seq

Increased expression (100):
- MEF2A (myocyte enhancer factor 2A)
- NAMPT (nicotinamide phosphoribosyltransferase)
- GPRC5A (G protein-coupled receptor class C group 5 member A)
- NDRG1 (N-myc downstream regulated 1)
- FLNB (filamin B)
- ITCH (itchy E3 ubiquitin protein ligase)
- CLU (clusterin)
- CEMIP (cell migration inducing hyaluronidase 1)
- ESYT2 (extended synaptotagmin 2)
- GOLGA4 (golgin A4)
- OGA (O-GlcNAcase)
- KDM6A (lysine demethylase 6A)
- RICTOR (RPTOR independent companion of MTOR complex 2)
- PGK1 (phosphoglycerate kinase 1)
- KDM3A (lysine demethylase 3A)
- SUCO (SUN domain containing ossification factor)
- RBM39 (RNA binding motif protein 39)
- ARRDC3 (arrestin domain containing 3)
- EZR (ezrin)
- ERO1A (endoplasmic reticulum oxidoreductase 1 alpha)
- SQLE (squalene epoxidase)
- KRT17 (keratin 17)
- KMT2E (lysine methyltransferase 2E (inactive))
- POLR2A (RNA polymerase II subunit A)
- CTNNA1 (catenin alpha 1)
- PLEKHA1 (pleckstrin homology domain containing A1)
- COPA (coat protein complex I subunit alpha)
- ANKRD33B (ankyrin repeat domain 33B)
- BCL2L1 (BCL2 like 1)
- ARFGEF2 (ARF guanine nucleotide exchange factor 2)
- PDK3 (pyruvate dehydrogenase kinase 3)
- HELZ (helicase with zinc finger)
- NUP58 (nucleoporin 58)
- NPEPPS (aminopeptidase puromycin sensitive)
- DSTN (destrin, actin depolymerizing factor)
- HERC3 (HECT and RLD domain containing E3 ubiquitin protein ligase 3)
- RNF145 (ring finger protein 145)
- FHIP1A (FHF complex subunit HOOK interacting protein 1A)
- FAR1 (fatty acyl-CoA reductase 1)
- PPFIBP1 (PPFIB scaffold protein 1)
- TRIO (trio Rho guanine nucleotide exchange factor)
- SPAG9 (sperm associated antigen 9)
- HOOK2 (hook microtubule tethering protein 2)
- MINDY2 (MINDY lysine 48 deubiquitinase 2)
- NR3C1 (nuclear receptor subfamily 3 group C member 1)
- TFG (trafficking from ER to golgi regulator)
- SCD (stearoyl-CoA desaturase)
- ZNF292 (zinc finger protein 292)
- DHRS3 (dehydrogenase/reductase 3)
- RAB6A (RAB6A, member RAS oncogene family)
- SLK (STE20 like kinase)
- NBAS (NBAS subunit of NRZ tethering complex)
- ACBD3 (acyl-CoA binding domain containing 3)
- GLYAT (glycine-N-acyltransferase)
- ANXA2 (annexin A2)
- DPM1 (dolichyl-phosphate mannosyltransferase subunit 1, catalytic)
- GATA6 (GATA binding protein 6)
- FNDC3B (fibronectin type III domain containing 3B)
- SRP54 (signal recognition particle 54)
- GARS1 (glycyl-tRNA synthetase 1)
- EMP1 (epithelial membrane protein 1)
- ITGB1 (integrin subunit beta 1)
- RTN4 (reticulon 4)
- COG5 (component of oligomeric golgi complex 5)
- MARCHF6 (membrane associated ring-CH-type finger 6)
- PJA2 (praja ring finger ubiquitin ligase 2)
- COPB1 (coat protein complex I subunit beta 1)
- KDM7A (lysine demethylase 7A)
- ZBTB43 (zinc finger and BTB domain containing 43)
- ARF4 (ARF GTPase 4)
- USP3 (ubiquitin specific peptidase 3)
- CDC73 (cell division cycle 73)
- RBPJ (recombination signal binding protein for immunoglobulin kappa J region)
- ADAM17 (ADAM metallopeptidase domain 17)
- MBNL2 (muscleblind like splicing regulator 2)
- FOXO1 (forkhead box O1)
- CUL4B (cullin 4B)
- ANXA11 (annexin A11)
- MYH9 (myosin heavy chain 9)
- TNFRSF10D (TNF receptor superfamily member 10d)
- CALU (calumenin)
- KDM2A (lysine demethylase 2A)
- ANLN (anillin, actin binding protein)
- PLEC (plectin)
- ITGA6 (integrin subunit alpha 6)
- RB1CC1 (RB1 inducible coiled-coil 1)
- CPEB2 (cytoplasmic polyadenylation element binding protein 2)
- KDM5B (lysine demethylase 5B)
- TMEM39A (transmembrane protein 39A)
- RNF19B (ring finger protein 19B)
- AKAP9 (A-kinase anchoring protein 9)
- B4GALT5 (beta-1,4-galactosyltransferase 5)
- ARID4B (AT-rich interaction domain 4B)
- GPCPD1 (glycerophosphocholine phosphodiesterase 1)
- HYCC2 (hyccin PI4KA lipid kinase complex subunit 2)
- SEC31A (SEC31 homolog A, COPII component)
- SMG1 (SMG1 nonsense mediated mRNA decay associated PI3K related kinase)
- SERINC3 (serine incorporator 3)
- ADAM9 (ADAM metallopeptidase domain 9)
- KTN1 (kinectin 1)

Decreased expression (100):
- CD55 (CD55 molecule (Cromer blood group))
- TIMP3 (TIMP metallopeptidase inhibitor 3)
- IL1RAPL1 (interleukin 1 receptor accessory protein like 1)
- DPYD (dihydropyrimidine dehydrogenase)
- PDE4D (phosphodiesterase 4D)
- PALM2AKAP2 (PALM2 and AKAP2 fusion)
- SLC35F3 (solute carrier family 35 member F3)
- LMO7 (LIM domain 7)
- PDLIM5 (PDZ and LIM domain 5)
- KCNMA1 (potassium calcium-activated channel subfamily M alpha 1)
- INTS6 (integrator complex subunit 6)
- HMGA2 (high mobility group AT-hook 2)
- TPT1 (tumor protein, translationally-controlled 1)
- ALCAM (activated leukocyte cell adhesion molecule)
- HIVEP3 (HIVEP zinc finger 3)
- HERC4 (HECT and RLD domain containing E3 ubiquitin protein ligase 4)
- RASAL2 (RAS protein activator like 2)
- MTSS1 (MTSS I-BAR domain containing 1)
- RIGI (RNA sensor RIG-I)
- ST3GAL6 (ST3 beta-galactoside alpha-2,3-sialyltransferase 6)
- AHNAK (AHNAK nucleoprotein)
- ABI3BP (ABI family member 3 binding protein)
- RAD51B (RAD51 paralog B)
- PRSS23 (serine protease 23)
- GBE1 (1,4-alpha-glucan branching enzyme 1)
- RABGAP1L (RAB GTPase activating protein 1 like)
- ANO1 (anoctamin 1)
- SULF1 (sulfatase 1)
- MACF1 (microtubule actin crosslinking factor 1)
- KLF5 (KLF transcription factor 5)
- PSD3 (pleckstrin and Sec7 domain containing 3)
- SULF2 (sulfatase 2)
- MECOM (MDS1 and EVI1 complex locus)
- CDK6 (cyclin dependent kinase 6)
- ADAMTS6 (ADAM metallopeptidase with thrombospondin type 1 motif 6)
- FUT8 (fucosyltransferase 8)
- TMSB4X (thymosin beta 4 X-linked)
- RPS21 (ribosomal protein S21)
- ZSWIM6 (zinc finger SWIM-type containing 6)
- TMSB10 (thymosin beta 10)
- SAMD9 (sterile alpha motif domain containing 9)
- PALLD (palladin, cytoskeletal associated protein)
- LAMC2 (laminin subunit gamma 2)
- CSMD2 (CUB and Sushi multiple domains 2)
- RAI14 (retinoic acid induced 14)
- CAV1 (caveolin 1)
- UTRN (utrophin)
- EFNA5 (ephrin A5)
- MTAP (methylthioadenosine phosphorylase)
- RPS8 (ribosomal protein S8)
- HSP90AA1 (heat shock protein 90 alpha family class A member 1)
- RPLP2 (ribosomal protein lateral stalk subunit P2)
- ZMYND8 (zinc finger MYND-type containing 8)
- RPS6 (ribosomal protein S6)
- BRIP1 (BRCA1 interacting DNA helicase 1)
- SMYD3 (SET and MYND domain containing 3)
- THSD4 (thrombospondin type 1 domain containing 4)
- ZC3HAV1 (zinc finger CCCH-type containing, antiviral 1)
- MAML2 (mastermind like transcriptional coactivator 2)
- FN1 (fibronectin 1)
- ACTG1 (actin gamma 1)
- MT2A (metallothionein 2A)
- KIAA1671 (KIAA1671)
- HSPG2 (heparan sulfate proteoglycan 2)
- EXT1 (exostosin glycosyltransferase 1)
- CDH11 (cadherin 11)
- CRACDL (CRACD like)
- EXOC4 (exocyst complex component 4)
- ASPH (aspartate beta-hydroxylase)
- EIF4G3 (eukaryotic translation initiation factor 4 gamma 3)
- DGKH (diacylglycerol kinase eta)
- RALY (RALY heterogeneous nuclear ribonucleoprotein)
- RPS3 (ribosomal protein S3)
- PLS3 (plastin 3)
- RPS19 (ribosomal protein S19)
- ACTN4 (actinin alpha 4)
- PLXNA2 (plexin A2)
- YWHAB (tyrosine 3-monooxygenase/tryptophan 5-monooxygenase activation protein beta)
- TENM4 (teneurin transmembrane protein 4)
- SOX5 (SRY-box transcription factor 5)
- HDAC9 (histone deacetylase 9)
- CUX1 (cut like homeobox 1)
- RNF217 (ring finger protein 217)
- DDX60 (DExD/H-box helicase 60)
- FRMD4B (FERM domain containing 4B)
- RPS24 (ribosomal protein S24)
- INPP4B (inositol polyphosphate-4-phosphatase type II B)
- RPL37 (ribosomal protein L37)
- THBD (thrombomodulin)
- BCAR3 (BCAR3 adaptor protein, NSP family member)
- PARP14 (poly(ADP-ribose) polymerase family member 14)
- RPL11 (ribosomal protein L11)
- ZEB1 (zinc finger E-box binding homeobox 1)
- RPL34 (ribosomal protein L34)
- RPLP1 (ribosomal protein lateral stalk subunit P1)
- AMOTL1 (angiomotin like 1)
- TNS3 (tensin 3)
- SEMA5A (semaphorin 5A)
- DDX60L (DExD/H-box 60 like)
- IMMP2L (inner mitochondrial membrane peptidase subunit 2)

Gene list: Sildenafil_Hs 766T
Sildenafil perturbation in Hs 766T cell line (Tahoe Therapeutics)
